Lapatinib HCC1419 1uM-9d GSE62074
Homo sapiens, Enrichr library RNA-Seq Disease Gene and Drug Signatures from GEO

Study: GSE62074
Set type: genes differentially expressed between conditions of a GEO RNA-seq study
Resource: http://www.ncbi.nlm.nih.gov/geo/

Up-regulated or higher (497):
AC010970, ACADSB, ACADVL, ACIN1, ACTG1, ACTN4, ADGRV1, ADNP, AFDN, AHNAK, AKAP9, AKT2, ALCAM, ANKRD50, ANO1, AP000769, APBB2, AR, ARFGEF1, ARFGEF2, ARFGEF3, ARHGAP35, ARHGAP39, ARHGAP5, ARHGEF12,
ARID1B, ARID2, ARRDC1, ASAH1, ASH1L, ATP1A1, ATP2A3, ATP6V1C1, ATP8A1, ATP9A, ATXN1, ATXN3, BAMBI, BCAS1, BCLAF1, BIRC6, BLOC1S6, BLTP1, BOD1L1, BPIFB1, BPTF, BRWD1, CAB39, CACNA1D, CALCOCO1,
CALCOCO2, CAPRIN1, CBFA2T2, CCDC6, CCNL1, CD24, CDC50A, CDH1, CDK5RAP3, CELSR1, CEP350, CERS2, CFLAR, CHD1, CHD2, CHD3, CHD4, CHD6, CIRBP, CITED4, CLIC3, CLIP1, CLK1, CLN3, CMTM4,
CNTN1, COX6C, CPNE3, CPSF1, CRACR2A, CREBBP, CRIP2, CRY2, CSAD, CSDE1, CSKMT, CSNK1A1, CTBP2, CTDSP2, CTNNA1, CTNNB1, CTNND1, CTSA, CTSD, DAG1, DAZAP2, DCAF10, DCPH1, DDR1, DDX17,
DDX39B, DDX3X, DDX5, DENND11, DEPTOR, DIP2B, DOP1B, DSP, DSTN, DUSP1, DYNC1H1, ECPAS, EEF2, EEIG1, EFCAB14, EFHD1, EGLN2, EIF4A1, EIF4A2, EIF4G2, ELAPOR1, ELF3, ERBB2, ERBB3, ERBIN,
ERGIC1, ESR1, EVL, EWSR1, FAM241A, FAM91A1, FBXO32, FCGRT, FKBP4, FLCN, FLNB, FNBP1L, FNIP1, FOSL2, FOXA1, FOXO3, FREM2, FRK, FRS2, FUT8, G3BP1, GAN, GATA3, GIGYF2, GLRX5,
GLUL, GNS, GOLGA4, GOLGB1, GOLPH3, GPER1, GPRC5A, GRB7, GRINA, GRPR, GSTM3, GTF2I, GTF2IP1, GTF2IP4, GTF3C1, GUCD1, H3-3A, HACD3, HAPSTR1, HECTD4, HELZ, HERC1, HERC2P2, HID1, HNRNPU,
HP1BP3, HS6ST3, HSF1, HSP90AA1, HSPA1A, HSPA1B, HSPB1, HSPH1, HTT, HUWE1, ID1, ID2, ID3, ID4, IGF1R, IGFBP5, IGSF3, IL6ST, INSR, ITCH, ITGA3, ITPR2, ITPRID2, JAK1, JUND,
JUP, KAT6B, KAT7, KDM2A, KIAA1328, KIDINS220, KIF13A, KIF13B, KIF1C, KIFC2, KLF5, KLHDC2, KLHL24, KMT2C, KRT15, KRT19, KRT8, KTN1, LAMA5, LAMP2, LARGE1, LITAF, LLGL2, LRBA, LRIG1,
LRP1B, LRPPRC, LRRC14, LRRFIP2, LRRK2, LYPLA1, LYST, MACF1, MAF1, MAGED2, MAN1A1, MARK2, MAT2A, MBOAT2, MBTPS1, MCF2L, MCM3AP, MDM4, MED13, MED13L, MFAP3L, MIDEAS, MIEN1, MIMS2, MIPOL1,
MLPH, MPRIP, MROH1, MRTFB, MTDH, MTRNR2L4, MTRNR2L6, MTRNR2L8, MTSS1, MTUS1, MYB, MYH9, MYO1B, MYO6, MYOF, N4BP2L2, NAALADL2, NAT1, NBEAL2, NCOA2, NCOR1, NDST1, NDUFAF6, NET1, NFAT5,
NFE2L1, NHERF1, NHSL3, NIPBL, NOPCHAP1, NPDC1, NPEPPS, NRIP3, NRP1, NUFIP2, NUMA1, OGFRL1, OGT, OS9, OSBPL9, PABPC1, PADI2, PAK2, PAPOLA, PARD6B, PATJ, PAWR, PBX1, PCM1, PCMTD1,
PCMTD2, PDCD4, PDK2, PDP1, PDXK, PERP, PGAP3, PHF3, PHIP, PIK3R3, PLEC, PLEKHB2, PLXNB2, PNISR, PPP1R16A, PPP1R9B, PPP6R3, PPT1, PREX1, PRKCD, PRLR, PRRC2B, PRRC2C, PSAP, PSCA,
PTCH2, PTK2, PTPRF, PUM2, RAB11FIP1, RAB3D, RAB6A, RABEP1, RAI14, RALGAPA1, RALGAPB, RALGDS, RASEF, RB1CC1, RBL2, RBM12B, RBM39, RBM47, RBM5, RC3H1, RESF1, REST, RETREG1, RHOB, RHPN2,
RIMBP3C, RNF103, RNF213, RP11-124L9, RPAP2, RPS2, RRM2B, RTN3, RXRA, SARAF, SCAF11, SCNN1A, SCYL3, SDC1, SDC4, SEC16A, SEC24D, SEL1L, SELENOP, SENP6, SF3B1, SFPQ, SFT2D2, SGK3, SH3GLB2,
SHANK2, SKIL, SLC35C1, SLC35E2B, SLC38A1, SLC40A1, SLC44A1, SLC44A2, SLITRK6, SMCR8, SMG1, SMG1P1, SMG1P3, SNRNP70, SNX13, SOCS2, SOD2, SON, SOX4, SPCS3, SPIN1, SPINT1, SPOP, SPRING1, SQSTM1,
SREK1, SRRM2, SRSF11, SRSF6, SSBP2, ST13, STAG2, STARD10, STARD3, STAU1, STOM, STX16, SUPT6H, SYCP2, SYNE2, SYNPO2, SYT1, TAF1D, TAOK1, TBC1D9, TFAP2C, TFDP2, TFF1, TGOLN2, THEM6,
TINCR, TIPARP, TMC5, TMEM106B, TMEM59, TMEM62, TNFRSF19, TOM1L2, TOP2B, TP53I11, TP53INP1, TPBG, TPD52, TPM4, TPR, TPT1, TRAK1, TRAM1, TRIB1, TRIM2, TRIO, TRIP12, TRPS1, TSC1, TSPAN1,
TTC19, TTC3, TTI2, TULP4, UBA1, UBB, UBE2Z, UBR4, UBR5, UGCG, UPF1, USP32, USP34, USP7, USP9X, VCPIP1, VIRMA, VPS13A, VPS13B, VPS13D, VPS28, VTCN1, WASH5P, WASHC5, WDFY3,
WDR26, WDR74, WNK1, WWP1, YWHAB, YWHAZ, ZDHHC3, ZFTRAF1, ZKSCAN1, ZMYM2, ZMYND8, ZNF217, ZNF251, ZNF252P, ZNF292, ZNF354B, ZNF512B, ZNF652, ZNF664, ZNF7, ZNF91, ZNFX1

Down-regulated or lower (497):
MCM7 DST NDUFA13 CAST NUSAP1 SPRY4 NUP155 TXN AKR7A3 LRATD2 H2AC18 GDF15 ZWINT IDH2 UQCRQ H2AC14 RPL24 SAE1 RPS27 TRMT112 CCNE2 SQLE EIF4B SPAG5 MT-ND2
SRSF1 PGK1 STK17B RPL34 PSMA6 ANXA5 RPS14 H3C8 EIF5A PSPH CLIC4 PRC1 TENT5C KIF11 RACGAP1 CENPF MYL12A RPS18 TGFB3 IARS1 TPI1 EEF1G ANKRD30A SARS1 EEF1A1
MDH1 H3C6 RPL6 RPL35 ETFA MAD2L1 SHMT2 SLC7A11 MTRNR2L1 GPCPD1 LMAN1 DHX15 KRT7 RPS8 DEPDC1 TMBIM6 G3BP2 POLR2K RPL9P8 RPSA TNFRSF12A MT-CO1 PHGDH H2BC10 NUP205
H1-5 ASCC3 ABCE1 NEK2 PRKDC BUB1 GFPT1 EIF2S2 ATAD2 ATF4 DTL H4C3 CNN3 RPS27A UGDH AURKA RPS5 H2AC20 TMSB10 RPS21 SRPK1 H2BC14 KIF4A PKM HSD17B12
PDLIM5 SF3B6 SREBF1 DEGS1 PHB1 RPL18 ASNS RPS26 BSG KPNA2 ELOVL5 ENO1 CSRP1 ASPH TTK ARF4 XPO1 CCNB1 MARCKS TRIB3 MT-CYB NACA NUCKS1 H2BC18 MT-ND3
NCAPG NUDT4 RPS13 RPS29 H3C2 H3C3 MCM4 LMNB1 H4C4 H2AC16 NDUFS5 RPLP0 LY6E CBFB GNE RPS15A LAPTM4B H2BC3 SAT1 KNTC1 PYCR1 SAPCD2 CRISP3 ATP5MK ENPP1
PSAT1 RBM3 GGCT SPTSSA FDFT1 GPSM2 ESRP1 UAP1 XBP1 SLC1A5 MT-CO3 MTRNR2L11 H2AC8 SLC3A2 H2AC12 RPS11 ITGB6 CD63 TPX2 GARS1 RPL17 UBA52 STMN1 RPL21 KDELR2
GPR160 H3C15 H3C7 RPS10 APP RPL10A H4C11 ATP5F1A IFI6 PCK2 FANCD2 CENPE RPL37A TMSB4X H3C11 RPL3 PRDX1 SLC2A4RG NME1 KRT18 RPS23 ECT2 VMP1 BLVRB LGALS8
LDHA DNAJC10 FLNA TH EIF4EBP1 HSP90AB1 MKI67 NPM1 HSPD1 ATP5F1B RPL7 AGR2 RPS25 ADIRF PFN1 CCT3 HLTF ATP5F1E RAB11A PSMB7 TUBA1B CTSH GALNT6 AP2S1 KIF2C
DUSP4 NIBAN1 TOP2A ATP5ME GLUD1 RASD1 RPL23AP42 RRM1 PDE4B RPS7 H2BC17 NME2 ME1 RPS17 TNS3 SELENOW RPL38 H3C14 RPS20 TMA7 KIF20B GPX1 TSC22D3 TARS1 PLS3
CXADR HSBP1 MT-ND5 CAP1 SMC4 GALNT7 SRD5A3 IQGAP1 COMT SACK1D BLTP2 HDAC11 ATP13A3 XPOT LPP XRCC6 UHRF1 AZGP1 CYC1 TMPO CBX3 CENPU COX6B1 NUPR1 DHTKD1
RACK1 H3C10 RAPGEF5 CBX5 RHOA RPL37 TMEM123 WSB2 MT2A UBE2C RPL29 CALM3 PLK2 GAPDH TMED10 IQGAP3 RPL4 MIA3 RPL36A MT-ND6 GPC3 COX7C H2BC5 EZR IL20RA
RPL31 PSMD8 UQCR10 ROMO1 IMPA1 RND3 RPL7A PPIA NEMP1 BIRC5 ST3GAL1 MARS1 HSPA9 ANLN MT-ND4L RPL18A H2AC17 RPL23 PNMT SLC12A2 H2BC4 HMGB2 TBC1D31 PAICS RPL12
TPM1 VEGFA MT-ATP6 RPL36 TAGLN2 PEDS1 RPL5 GSS H2AC11 CCT8 FASN C1QBP SPNS2 GPT2 CPE H2BC9 RPL26 S100A16 SERF2 H1-3 H2BC21 MAL2 ARL6IP1 S100A14 CGNL1
H2AC13 MT-ND4 CYBRD1 RPS3A KPNB1 MAPK6 POLQ DHCR24 HNRNPA1 AK4 ACOX2 H2AC19 TGFBR1 COPZ1 MICA PLLP DHFR NDUFB1 FANCI RPL39 RPL11 RPL19 ASPM CDK1 ABCA12
CFL1 GHITM RPL35A ACLY SLC7A5 ACTB ERMP1 RPL15 SLC1A4 RPS24 SKA2 SNRPB XRCC5 H2BC6 ACSL1 CCT4 GDI2 RPL27 PPP1R14B H4C2 SNRPD2 UBA6 SPTLC2 RPN2 B2M
MTHFD2 LMNB2 H2BC11 YARS1 ARHGDIB H4C13 H2BC13 SACK1A COPA IARS2 PPP1CC MCM3 MT-CO2 CCT5 GLO1 CHCHD2 CKS2 EEF1B2 H4C14 RPS6 RPL30 EDF1 TCP1 NEDD8 TFF3
P4HA1 FAT1 TMED2 H4C8 PBK CALR H3C1 RPS19 MGAT4A RECQL4 MTBP CLIC1 OAT RPL41 DUSP6 RPL8 ELL2 ACSL3 PPP1R1B NRSN1 RAD21 PSMD5 RPL10 H4C1 UQCRB
TUBA1C MORF4L2 LRRC59 SF3B3 COX7A2 NCAPD2 COX8A EPRS1 RP1-34B20 UQCRH ONECUT2 S100A1 CBS ITGA6 CALM2 CRABP2 RAN PGAM1 PCNA PPEF2 MGLL LDLR CCT7 CSE1L CCNA2
H2BC8 PEG10 RPS15 H2AZ1 S100A11 RNF19A SPDEF AZIN1 H2AC4 DDIT4 ALDOA ALDH1A3 MTRNR2L12 TMPRSS4 GPR180 RPS12 RRM2 RPL23A IDH1 TUBB HSP90B1 LRRC31
